Gene set: CPC006 SW480 6H-wortmannin-10.0
Species: Homo sapiens
Database: Enrichr library LINCS L1000 Chem Pert
Set type: genes differentially expressed after treatment with a drug or compound
Resource: https://clue.io/

Up-regulated or higher (82):
- AAGAB (alpha and gamma adaptin binding protein)
- AAK1 (AP2 associated kinase 1)
- ABCA1 (ATP binding cassette subfamily A member 1)
- ABHD6 (abhydrolase domain containing 6, acylglycerol lipase)
- ACRV1 (acrosomal vesicle protein 1)
- ACTB (actin beta)
- AKAP13 (A-kinase anchoring protein 13)
- AKAP9 (A-kinase anchoring protein 9)
- ANKRD12 (ankyrin repeat domain 12)
- AP1S1 (adaptor related protein complex 1 subunit sigma 1)
- ARID4B (AT-rich interaction domain 4B)
- ASMTL (acetylserotonin O-methyltransferase like)
- ATG3 (autophagy related 3)
- AURKA (aurora kinase A)
- BEX4 (brain expressed X-linked 4)
- BRD3OS (BRD3 opposite strand)
- CA14 (carbonic anhydrase 14)
- CASKIN2 (CASK interacting protein 2)
- CBLL1 (Cbl proto-oncogene like 1)
- CCDC59 (coiled-coil domain containing 59)
- CCT8 (chaperonin containing TCP1 subunit 8)
- CD81 (CD81 molecule)
- CDADC1 (cytidine and dCMP deaminase domain containing 1)
- CHN2 (chimerin 2)
- CLEC16A (C-type lectin domain containing 16A)
- CLN3 (CLN3 lysosomal/endosomal transmembrane protein, battenin)
- CLN8 (CLN8 transmembrane ER and ERGIC protein)
- CLTA (clathrin light chain A)
- DDX4 (DEAD-box helicase 4)
- DICER1 (dicer 1, ribonuclease III)
- DPY19L4 (dpy-19 like 4)
- EDA (ectodysplasin A)
- EID1 (EP300 interacting inhibitor of differentiation 1)
- ELAC2 (elaC ribonuclease Z 2)
- ENTREP3 (endosomal transmembrane epsin interactor 3)
- EP300 (EP300 lysine acetyltransferase)
- EPB41L1 (erythrocyte membrane protein band 4.1 like 1)
- ERBIN (erbb2 interacting protein)
- GINS3 (GINS complex subunit 3)
- GREM1 (gremlin 1, DAN family BMP antagonist)
- GRIK1 (glutamate ionotropic receptor kainate type subunit 1)
- GRIN1 (glutamate ionotropic receptor NMDA type subunit 1)
- HAX1 (HCLS1 associated protein X-1)
- HSP90B1 (heat shock protein 90 beta family member 1)
- HSPA1L (heat shock protein family A (Hsp70) member 1 like)
- IDH3G (isocitrate dehydrogenase (NAD(+)) 3 non-catalytic subunit gamma)
- IGFALS (insulin like growth factor binding protein acid labile subunit)
- IL17RC (interleukin 17 receptor C)
- INF2 (inverted formin 2)
- ING1 (inhibitor of growth family member 1)
- KCNJ12 (potassium inwardly rectifying channel subfamily J member 12)
- MARS1 (methionyl-tRNA synthetase 1)
- MELK (maternal embryonic leucine zipper kinase)
- MRPL24 (mitochondrial ribosomal protein L24)
- NCK1 (NCK adaptor protein 1)
- NMT1 (N-myristoyltransferase 1)
- NPAS1 (neuronal PAS domain protein 1)
- NPRL3 (NPR3 like, GATOR1 complex subunit)
- NRP1 (neuropilin 1)
- OXA1L (OXA1L mitochondrial inner membrane insertase)
- PHC1 (polyhomeotic homolog 1)
- PHGDH (phosphoglycerate dehydrogenase)
- PRCP (prolylcarboxypeptidase)
- PTMA (prothymosin alpha)
- RENBP (renin binding protein)
- RFC2 (replication factor C subunit 2)
- SLC19A4P (solute carrier family 19 member 4, pseudogene)
- SLC66A2 (solute carrier family 66 member 2)
- SNHG20 (small nucleolar RNA host gene 20)
- SOS2 (SOS Ras/Rho guanine nucleotide exchange factor 2)
- STK38 (serine/threonine kinase 38)
- SYNRG (synergin gamma)
- TBP (TATA-box binding protein)
- TERF2IP (TERF2 interacting protein)
- TICAM1 (TIR domain containing adaptor molecule 1)
- XBP1 (X-box binding protein 1)
- ZNF783 (zinc finger protein 783)
- ZNF787 (zinc finger protein 787)
- ZNF79 (zinc finger protein 79)
- ZNHIT2 (zinc finger HIT-type containing 2)
- ZNHIT3 (zinc finger HIT-type containing 3)
- ZNHIT6 (zinc finger HIT-type containing 6)

Down-regulated or lower (62):
DNASE1L1, DOK4, JADE2, FOS, AP3S2, VCAN, DDX3Y, DNAH3, KDELR2, PNMA2, BAZ2A, BBS4, ADAM28, GDI2, BMP7, DKC1, HNRNPH2, EPHX2, FRS2, ASXL2, HSPA8, GHRHR, CEP83, FXR1, GUCY1B2,
GUCY1B1, ALDH1B1, ELP4, ATP2C1, AMN, HEATR1, DEPDC5, FAM149B1, TLN1, RIPOR1, IGSF3, RETREG2, IPO9, EBAG9, ADCK2, MTCL2, PPIL2, CD207, PIN1, BMP2K, CEP85, ASMT, ICAM1, CCZ1, TSKU,
ELK4, ITFG2, GOLGA1, DSP, SZRD1, HIKESHI, PRL, CCT8L2, AFM, APBB2, CHD3, ASIC2
